RAF1
Homo sapiens, Enrichr library LINCS L1000 CRISPR KO Consensus Sigs

Set type: genes differentially expressed after knockdown, knockout, mutation or overexpression of the named gene
Resource: https://maayanlab.cloud/sigcom-lincs/#/Download

Up-regulated or higher (246):
A2M, ABLIM1, ACKR3, ADA, ADAM10, ADAMTS5, ADIRF, AGT, AHNAK2, ALB, ALDH1A1, ALDH3A1, ANPEP, ANTXR1, ANXA1, ANXA2, AQP3, ASS1, ASXL2, ATP5PD, BBOX1, BPHL, BTG2, C1R, C1S,
C3, CANX, CAP2, CAST, CAV2, CCDC6, CD9, CDK14, CFB, CFD, CFI, CHGB, CHN1, CITED2, CLIP1, CLU, COL5A2, COQ8A, COX6C, CP, CRABP2, CRISP3, CRYAB, CSRP2, CSTA,
CX3CR1, CXADR, CYB5A, CYP1A1, CYP4B1, DAAM1, DBI, DEFB1, DLD, DNAJB2, DNAJC6, DRC9, DUSP5, ECM1, EEF1A2, EFEMP1, EGLN1, EIF1AY, EIF2AK2, ELL2, EPHX1, FABP4, FADS3, FBXO21, FDXR,
FGB, FGG, FNDC3B, FOSL2, FRS2, FRZB, GABARAPL1, GABRP, GAPDH, GAS1, GDF15, GNA13, GNAI1, GNLY, GPR137B, GPRC5B, GRB7, GSDME, GSR, HBD, HERC5, HERC6, HNMT, HOPX, HPSE,
HSPA1A, HSPA2, ID2, IFI27, IFI44, IFI44L, IFIH1, IFIT1, IFIT2, IFIT3, IFITM3, IGFBP2, INAVA, ITGB1BP1, ITPKB, JAG1, KLF2, KRT13, KRT15, KRT17, KRT23, KRT5, KYNU, LEPROT, LGALS3BP,
LMO2, LMO4, LSM5, LY6D, LYPD1, MAF, MARCKSL1, MBNL2, MCAM, MDK, MEIS1, MGP, MGST3, MITF, MMP10, MRPS16, MSMB, MT1E, MT1F, MT1G, MT1H, MT1HL1, MT1X, MT2A, MX1,
MX2, NDRG2, NFIB, NID1, NKG7, NMI, NR2F1, NTS, OAS1, OAS2, OAS3, OASL, OBSL1, PBX1, PDE4B, PDGFD, PDIA6, PI3, PLSCR4, PPIC, PPL, PPP2CB, PRF1, PRKD3, PSAP,
PSCA, PTPRZ1, RALB, RAP2A, RARRES1, RARRES2, RBMS1, RBPMS, REEP5, RFC5, RGCC, RHOB, RIN2, RPS4Y1, RSAD2, S100A10, S100A11, S100A12, S100A2, S100A7, S100A8, S100A9, S100B, SAMD4A, SAMD9,
SCARB2, SCGB2A2, SCPEP1, SELENOP, SERPINA5, SERPINB1, SFRP1, SLPI, SMAD3, SNCA, SNCAIP, SP110, SPARC, SPR, SPRR1B, SPRR2B, SPRR3, STOM, SYNM, SYT17, TACSTD2, TBX3, TM4SF1, TMEM100, TMEM255A,
TMEM45A, TNFSF10, TOM1L1, TP63, TRIB2, TRIM16, TRIM22, TRIM29, TRIP6, TUBB2A, TYRP1, UBE2L6, UQCRH, USP18, VSNL1, WIPI1, WNT5A, XAF1, XCL1, ZEB2, ZNF395

Down-regulated or lower (242):
ACSM3, ACTL6A, ACVR1B, ADD3, AKAP8L, AKR1C3, AKR7A2, ALCAM, ALOX15B, AMD1, ANO3, ANXA6, AOC1, AP2S1, ARHGDIA, ARHGEF2, ARPP21, ATP13A3, ATP2A3, B4GALT3, BAD, BAX, BSPRY, C1QTNF3, C2CD2L,
CASP10, CASP2, CCNB1, CD1E, CD200, CDA, CDC42EP3, CDCP1, CDS1, CEMIP, CHAC1, CHERP, CHI3L1, CHKA, CIAO3, CIT, CLDN8, CNOT3, COBL, COL4A2, COL6A2, COL6A3, COMP, CRLF3, CST1,
CST4, CXCL9, CXCR4, CYBA, CYCS, DCAF15, DDAH1, DDN, DDX39A, DEGS1, DGKZ, DHRS2, DLGAP5, DNAJC7, DNMBP, DSP, DUSP2, EFNB2, EGR1, EGR3, EIF4E, EIF5A, ELN, EML3, EPCAM,
F2RL1, FAM162A, FASN, FKBP8, FOXA2, FOXG1, FUT1, GEM, GLB1L2, GNA11, GNG10, GNMT, GPA33, GPER1, GPR88, GRB14, GRWD1, GSTM3, GTSE1, HACD3, HIGD1A, HMGB3, HMGCS2, HNRNPL, HS3ST2,
HSDL2, IFRD2, IGF2BP3, IGFBP4, IKZF1, IL1B, IL2RG, INHBA, INTS6, ITGAE, JCHAIN, KCTD5, KDELR1, KIT, KLF10, KLHDC3, KLHL21, LAMP5, LBR, LCN2, LIF, LIG1, LIPG, LMNB2, LPCAT1,
LPXN, LSR, MAOA, MAP2K6, MAP7, MAPKAPK3, MBOAT7, MCTP1, MFAP2, MGLL, MICU2, MLPH, MMP1, MMP9, MRPS35, MYB, MYO5C, NADK, NDP, NID2, NKX2-1, NLRP2, NMU, NNMT, NRGN,
NUDT11, NUP210, NUSAP1, NUTF2, OLFM4, OVGP1, PAFAH1B1, PBX3, PCP4, PENK, PIM2, PKP2, PLK1, PMEPA1, POLE2, POLE3, POSTN, POU2AF1, PPARG, PPP1R2, PPP2R1B, PPP3R1, PRMT1, PRPF4, PRRC2A,
PRSS3, PTGS2, PXDN, R3HDM4, RACGAP1, RAD51AP1, RAMP3, RBM8A, REEP1, RLN2, RUVBL1, SC5D, SCG5, SESN1, SFTPA2, SH3TC1, SIRT3, SLC1A1, SLC25A17, SLC26A3, SLC37A4, SMCO4, SMTN, SOCS2, SPA17,
SPINT2, SPP1, SPRY4, SPTAN1, SRD5A1, SRM, SSR3, ST14, STEAP1, STK10, SUB1, TAC1, TACC3, TARDBP, TFF1, TGFB1, TIMM9, TIPRL, TMEM126B, TMEM158, TMEM168, TMEM38B, TMEM41B, TNFRSF4, TNFSF4,
TOMM34, TRAPPC3, TRAPPC4, TRMT2A, TSEN2, TSPAN13, UBE2L3, UBE2S, UCHL3, UGCG, UGDH, UGT2B15, WDR7, XPNPEP1, ZBTB18, ZNF589, ZW10
